Gene list: Isoeugenol-1560 mg/kg in CMC-Rat-Kidney-5d
Species: Rattus norvegicus
Database: Enrichr library DrugMatrix
Set type: genes differentially expressed in rat or human cells and tissues after a compound
Resource: https://ntp.niehs.nih.gov/drugmatrix/

Up-regulated or higher (300):
Aard, Abhd14a, Abhd17c, Abtb2, Acaa1b, Acadl, Acox1, Acss2, Acta2, Acy1, Adora3, Agrn, Ak4, Akap17a, Akap4, Akap8l, Akr7a3, Aldh6a1, Amfr, Ammecr1l, Ankfy1, Anpep, Araf, Arfgap3, Arhgef7,
Arid2, Aspg, Atf3, Atg12, Atp5f1a, Atp5mc3, Atp6v0e2, Atrnl1, Bach1, Banf1, Bkgd, Brd2, Bri3, Btbd2, Btf3, Btg2, Bzw1, C1qbp, Cdip1, Cdk11bl1, Cdv3l1, Ceacam9, Cfl1, Chd1l, Chd3,
Chst10, Cisd1, Cisd3, Clp1, Cndp1, Comt, Cotl1, Cox17, Cox19, Cpeb4, Crat, Cryab, Cryz, Ctsh, Ctsl, Cxcl10, Cxcl12, Cyb5a, Cyp1a1, Dab2ip, Ddx27, Decr1, Degs1, Dot1l, Dpp4,
Dusp2, Dusp7, Dync1li2, Echdc2, Eci3, Eef1b2, Ehhadh, Eif3h, Eif5, Emc3, Enpp3, Entpd4, Epcam, Ephx1, Ephx2, Ethe1, Etnk1, Ezr, Fam120a, Fam20c, Fbxo9, Fhl1, Fkbp5, Fmo1, Fth1,
G3bp2, Gars1, Gc, Gclc, Ggh, Gnb1, Gpha2, Gpm6a, Grhpr, Gss, Gsta2, Gstm1, Gsta3, Gstp1, Gstt3, Gucy1b2, Guk1, Haao, Hal, Haus7, Hbs1l, Hpn, Hrk, Iah1, Ifrd1, Il2rb,
Inpp5b, Ipmk, Isg20l1, Kank1, Kcna2, Kgd4, Khk, Kiaa1191, Kifc1, Klc4, Klf9, Lage3, Ldhd, Lmcd1, LOC103690178, LOC120101643, LOC302085, Luc7l2, Lypla1, Lypla2, Lyplal1, Macrod1, Mag, Map2k5, Mapk6,
Mbd3, Me1, Med25, Mesd, Mgat4b, Mgst1, Mif, Mmp2, Mrpl16, Mrps5, Msrb1, Mtarc2, Mtmr11, Muc17, Myo9a, Nap1l4, Ncbp1, Ndufa10l1, Ndufa3, Ndufaf8, Nherf1, Nit1, Nme1, Nptxr, Nr0b2,
Ntmt1, Odc1, Olr1, Oplah, Optn, Osgin1, Pabir1, Pck1, Pcsk7, Pecr, Per1, Perp, Pgap6, Plcg1, Plekhb2, Pnrc1, Popdc2, Ppcs, Ppfia4, Ppp2ca, Prdx1, Prodh1, Prpsap2, Prr5, Prss8,
Psmd13, Psmd2, Pth2r, Pts, Puf60, Pxmp2, Pyroxd2, Rab11fip5, Rab29, Rai14, Rarres2, Rbbp7, Rbpms2, Rdh16, RGD1561181, RGD1564906, Rin2, Rita1, Rnf19a, Rnls, Rpl21, Rpl23, Rpl29, Rpl32, Rps11,
Rps17, Rps3a, Rps8, Rraga, Rrp7a, Sap30bp, Sat2, Scp2, Selenop, Sema6a, Septin4, Serpini2, Sert1, Sertad1, Sgta, Slc12a9, Slc17a5, Slc22a12, Slc22a2, Slc25a30, Slc25a33, Slc25a45, Slc2a5, Slc38a2, Slc38a3,
Slc39a8, Slc7a12, Slco1a8, Slk, Smad5, Smagp, Sod1, Spsb1, Srrm2, Srsf5, Srxn1, Stat3, Dst, Sumo3, Tacr1, Tbca, Tcea3, Tff3, Tgm2, Tgoln2, Thnsl2, Tigar, Tln2, Tmed9, Tmem150a,
Tmem222, Tmem252, Tmlhe, Tnfrsf12a, Tnip1, Tns1, Tollip, Tpcn1, Tpt1, Trak1, Tsc22d1, Tsku, Txn1, Ubqln1, UGT1A6, Upb1, Usp2, Usp20, Vps51, Wbp2, Wdr1, Wdr83os, Wsb2, Ywhag

Down-regulated or lower (300):
Aadat, Abca2, Acaa2, Acot9, Acsm2, Adi1, Auh, Ak3, Akr1a1, Akr1b1, Akt1, Aldh3a2, Ankmy2, Ankrd10, Ankrd13c, Ankrd46, Anxa1, Ap2m1, Apcs, Apoe, Apoo, Arf4, Atp1b1, Atp5f1d, Atp5mc1,
Atp5mf, Atp5pb, Atp5po, Atp6ap2, Atp6v1a, Atp6v1f, Baz1b, Bola1, Bsg, Ca2, Calb1, Calm2, Calml4, Camk1, Canx, Capn1, Cavin3, Cbx6, Ccdc126, Ccdc47, Cd63, Cdc42, Cdc50a, Cdipt, Cdkn2c,
Cela1, Ces1c, Churc1, Cidea, Clcnka, Clta, Cltrn, Cmpk1, Commd8, Coro1b, Cox7b, Cpd, Cpq, Cpt1a, Cpt1b, Cs, Cxxc5, Cycs, Cyp2e1, Cyp4a8, Dcxr, Ddc, Defb1, Dhrs11, Dio1,
Dnpep, Dpp7, Dram2, Dynll1, Dynll2, Echs1, Eef2, Eif4g2, Esd, Fabp4, Fads1, Fbp1, Fkbp1a, Fn3k, Folr1, Fuom, Fxyd2, G0s2, G6pc1, Gabarap, Gal, Gchfr, Gclm, Gdi2, Glmp,
Glod5, Gpr21, Gpx3, Grpel1, Gspt1, Hadhb, Hao2, Hexa, HIST1H4B, Hk1, Hnmt, Hsd11b2, Hspa4, Hspa5, Hspe1, Ibsp, Id3, Idh3g, Igbp1, Igfbp5, Ip6k1, Irf2bpl, Isyna1, Itm2c, Ivns1abp,
Klk1b3, Pnp, Krt7, Lactb2, Lamp1, Lamp2, Lamtor2, Ldha, Ldhal1, Litaf, Lmbrd1, LOC100910973, Lrp2, Maf, Maf1, Mal2, Marcks, Mdh2, Mmp14, Mpc1, Mrfap1, Mrpl27, Mrpl41, Mrpl42, Mrpl9,
Mrps12, Mrps23, Mrps33, Mxd4, Nat8f3, Ncoa1, Ndufa5, Ndufb10, Ndufb8, Ndufs2, Ndufv2, Nedd4, Nedd8, Nf1, Nfe2l2, Ninj1, Nit2, Nlgn2, Nme2, Nnt, Npc2, Nr2f2, Nrep, Nudt4, Nudt7,
Osbpl9, P4hb, Pacc1, Pah, Pank4, Pbld1, Pccb, Pdcd6ip, Pdia3, Pdpk1, Pfdn5, Pgcka1, Pgk1, Pitpnb, Plau, Plin3, Plpbp, Plpp3, Podxl, Ppp1cb, Ppp1r1a, Prdx2, Prlr, Prodh2, Prph,
Psma1, Psma4, Psmb7, Psmc1, Psme1, Ptcd3, Ptger3, PTHR1, Rab11a, Rack1, Ran, Ranbp1, Rbis, Rbp1, Ren, Rilpl2, Rnasek, Rnaset2, Rnf130, Rpl10, Rpl10a, Rpl12, Rpl39, Rps15, Rps19,
Rps20, Rps6, Rpsa, Rtl8a, S100a1, S100a16, S100a4, Sar1b, Scoc, Sdf4, Sdhb, Sdhd, Selenbp1, Selenof, Selenow, Sephs2, Serp1, Sf3b2, Slc19a1, Slc22a1, Slc25a10, Slc25a3, Slc31a2, Slc37a4, Slc3a1,
Slc3a2, Slc4a4, Slc6a12, Slc6a18, Slc6a8, Smim7, Snn, Snrnp27, Snrpb, Snw1, Sod2, Sostdc1, Sparc, Spp1, Spp2, Src, Ssr2, Stmn1, Stt3b, Sub1, Sult1c2a, Swi5, Sypl1, Tagln2, Tceal8,
Tceal9, Thap3, Thap4, Timm10, Tmed2, Tmed7, Tmem14c, Tmem204, Tmem97, Trir, Tspan12, Tspan3, Tuba1b, Txnip, Ucp1, Umod, Uqcrc2, Uqcrh, Urod, Use1, Vdac2, Vdac3, Vps25, Wls, Zfp36l1
